# CPC006 TYKNU 6H-nsc 95397-10.0

Organism: Homo sapiens
Source: Enrichr library LINCS L1000 Chem Pert
Set type: genes differentially expressed after treatment with a drug or compound
Resource: https://clue.io/

Up-regulated or higher (65):
ABI2, ALDH1A3, APOE, ARHGEF3, ATXN7L1, BSPRY, C5, CACNA1I, CAPRIN1, CCDC186, CCL25, CCR9, CD163, CEP72, CFH, CLEC4A, CTSE, CYP2R1, DAP, DBH, DHRS2, DICER1, DNASE1L2, DSG2, DSN1,
DTNA, FANCL, GNA11, GYG2, HAVCR1, HLF, HMBS, HSP90B1, HSPH1, ICAM3, IGFBP1, IGHM, ITGA4, KCNK5, KCNMA1, LAMC3, LHCGR, LONP2, MAGI2, MELK, NMT1, NR4A2, PDGFRA, PHGDH, PLXDC1,
POLR3G, PRB1, PTK2B, PTMA, PTN, REX1BD, RRAGA, SEC63, TES, UGDH, UTP14A, ZNF132, ZNF586, ZNF768, ZSCAN2

Down-regulated or lower (33):
LSR, HESX1, CD68, ARMC9, WSB2, ATP9A, RRN3, ANK2, CENPS, CPSF7, AKR1A1, PGRMC1, DAXX, ABCC8, PDE4DIP, STAT5B, ASGR2, NOS2, FRZB, HILPDA, COPZ1, NR3C2, BLOC1S1, H2BC5, NR3C1,
DPM3, HCK, CROCCP3, DECR2, ADAM17, AKIRIN2-AS1, BLNK, ATP6V0E1
